# AF-89-AD94_1uM

Organism: Homo sapiens
Source: Harmonizome dataset NIBR DRUG-seq U2OS MoA Box Gene Expression Profiles
Set type: drug perturbation
Association: gene-drug perturbation associations by differential expression of gene following drug perturbation
Measurement: gene expression by RNA-seq

Dose=1uM, 5-Carboxamidotryptamine targeting HTR1F, HTR7 (Novartis, 1809)

Increased expression (2):
- HSPB1 (heat shock protein family B (small) member 1)
- MYL6 (myosin light chain 6)

Decreased expression (1):
- SLC16A1 (solute carrier family 16 member 1)

Link: https://pubchem.ncbi.nlm.nih.gov/compound/1809
